# BRD-K98637033

Organism: Homo sapiens
Source: Harmonizome dataset LINCS L1000 CMAP Chemical Perturbation Consensus Signatures
Set type: small molecule perturbation
Association: gene-small molecule associations by differential expression of gene following small molecule perturbation
Measurement: gene expression by L1000 assay

Increased expression (347):
TUBB6 NME1 STARD7 TSBP1 NCR2 OR1A2 RRM1 UBOX5 FRAS1 CPSF1 ODF1 PDHA2 RHBDD3 KCNE2 TACR3 GRIK4 ESRRA CYP2U1 MXRA7 EMX1 SERPINB13 RBM38 TSC22D4 SLC22A14 DDX4
ZNRF4 CC2D1A TSSK1B NLRX1 AVP CARM1 IFNA1 ADAM29 GJA3 MMP27 TRAF2 PMAIP1 IL13 IFNW1 RASSF7 A4GNT FAM53B CATSPERZ NECAB3 ADGRB1 TMSB10 HTR3B HEATR6 HNF1B PROP1
SSTR4 ZPBP TSPO2 SERPINB5 C1orf35 PRSS50 FRS3 IFNA21 MTDH CLN6 TRAPPC9 ZMPSTE24 MTIF2 PANK2 GFM1 INPP5D SCRIB RASAL1 MGAT3 OVOL2 RGS14 CDC14B HROB GJA5 EBNA1BP2
PPP1R26 PDE4A SNRPD3 OBP2A PTGER1 CHRM4 ELOVL1 CRYBG2 MYDGF XPO6 SDC1 RECQL5 CEP164 THEM6 ZFP36L1 B4GALNT1 MSLN TTC9 GAPDHS NAP1L4 SLC19A4P FOXI1 POTEKP MGST2 XAB2
KISS1 PPP2R3B CHRNB2 DNASE1L2 AANAT KIFC3 MRC2 SSTR3 NPBWR2 BOP1 YIPF2 NLRP3 MST1 SIGLEC8 GRIA1 KCNJ10 TPM1 SLC25A6 TSSK2 ZNF3 TGM3 ACSBG2 TMPRSS6 SLC12A9 HOXB1
XPO1 MPST HS3ST3B1 HCG9 GRIA4 TAFAZZIN ST8SIA3 EPHB6 ZNF835 TSKS PTHLH CFAP46 SMPD2 DPAGT1 AFDN-DT ABCC2 HMBS PKP3 SLC2A4 OPLAH PTDSS2 PRPF19 UBQLN3 MPZL2 FURIN
DTNA HTR1D KLK8 NUCKS1 EFNA2 USP22 NELFB MPPED1 SOCS7 DHX34 BRD7 CHD2 KCNK7 WNT3 SCNN1B PGAP2 FXYD2 LCN1 GPR132 HGFAC TP73 GAL3ST1 ASIC4 OXCT2 TRMU
TUT1 MTNR1A DRICH1 UNC93B1 IFNA7 GFRA4 MMP24 USP20 CBLC ELOA2 ALLC ZNF185 FAM76A PHLDA3 NSMF GABBR2 S1PR5 POLD2 PAX7 GSC2 DVL1 FARP1 MROH7 FCHO1 BMP15
TCF20 NXPH3 CTBP2 LHCGR MS4A5 ZBTB24 ZKSCAN7 DCAF4 TEX264 VENTXP1 B4GALT2 AQP6 SMC4 MRM2 MBD3 MLANA MDH2 COLGALT1 LRFN4 SIM2 SLC52A2 GRTP1 TPRA1 PAQR4 GPR173
FNDC8 GNB5 KLK10 ACRV1 CSK SH2D3A TREX2 HBB LBR B3GAT3 GRM7 PDLIM2 ATP13A1 PRDM5 RPE65 CD151 CYP4F3 KLK11 GJB5 AFG3L2 BMP8B GPR75 RPA1 ANKMY1 TMEM121
KCTD17 IL36A DNAAF1 MYO3A RUNX3 GPX2 ATXN3L RNF126 GRHL2 XYLT2 KRI1 COX5A DEFB1 APEH GIPR TECTA CSNK1E TRPC5 PITPNM3 RS1 C9orf78 SEC11A GLB1L2 PLEKHA6 PRAMEF12
SEC14L3 API5 ADAP1 SPO11 ESR2 ALDH3A1 SMS ARSA VENTX KIR3DL1 CA6 B3GAT1 DUX4L8 ERMP1 CRYBA2 S100G CRLF2 TPSD1 TMEM74B GJC2 SLC16A3 PTPA VAX2 NAA50 GPSM2
PEX6 PCDHGA9 H2AX PDE6H HTR1B KIR2DL1 B4GALT5 SCN10A CLDN9 CHRM5 AIPL1 INPPL1 SYT13 AMHR2 GATA1 CLOCK TJP3 ARHGDIG MPP3 GSTM2 BARX2 CHRNA4 CYP3A5 HSF1 DUS1L
KRTAP2-4 SLC25A31 SPI1 MMP17 MET PIN1P1 ARTN INTS1 SPRR3 MGAT5 SPAG8 FGR MYRF DNAJC4 NFIC SLC67A1 TSPAN32 SLC7A4 GSTM1 ADAM3A SLC13A4 PIDD1

Decreased expression (274):
RPS10, RPS18, RPL32, ICAM1, MCTP1, NR1H3, NIN, BTN2A2, TCEAL9, TRAF1, PNRC1, SERTAD3, WDR33, PLTP, ZNF345, MARK1, RPL31, MANEA, UBE3B, HES1, WDR19, ZNF235, ARL3, ATG7, ATF6,
BBS7, PGGT1B, RPL9, BDH2, FEZ2, ABHD6, MYO7A, PDHX, NECAP1, UBE2J1, LY96, WDR48, SLC9D1, KCNA4, PPIA, NCAPG, HOXA5, RPL39, SEM1, TPCN1, GPX3, TFEC, ADD3, CYLD, ASMT,
CCN3, WAC, P2RX4, ZMYM5, TRIM24, BNIP1, INPP4A, CXCL9, PSME3IP1, ATP5ME, GNPDA1, MSH3, ALDH18A1, PNISR, DNM3, CDKN2B, EPM2A, QTMAN, BRAF, CCRL2, E2F8, EIF3K, ARID4B, ITFG1, MREG,
PIK3C3, PIK3R3, ZNF154, RRAGD, ALDH2, ORC3, MYO1D, FAIM, GLMN, SLC18A2, C1orf54, CMKLR1, GLT8D1, CLN5, KIAA0586, FIRRM, AGAP1, RAD51AP1, CAPN7, PPP3R1, HMGN5, SLC17A5, UPF2, TAC3, CCL20,
GPATCH8, UFC1, FTO, SLC12A2, FKBP15, TAF9, COMMD3, TEFM, RPS27, RPL7A, MAN2B2, STARD8, NR2C2, DNAJC28, CCL14, SLC25A40, IL6ST, LIN37, DRC9, SNAPC3, ZNF529, TBC1D2B, RPL27, ST3GAL5, TMEM135,
PSMD8, DBT, CXCL10, MEF2A, POLR1F, TBCB, RPL27A, BTN2A1, MYL6, INTS12, ENSA, TMEM144, HILPDA, PDK1, TRDMT1, IFT27, GCHFR, GIGYF2, RARS1, ENTPD7, PRDM4, NPL, ZMYM6, XRCC4, FBXO28,
CARD8, RETN, BEX1, CYP20A1, DICER1, KIF23, ZNF175, ISCU, SAP30L, EBF2, COPZ2, COX6A1, APOBEC3B, GOLPH3L, ZNF423, MLLT10, FBXO38, MINDY1, GPC4, ENOX2, CISH, CXCL11, CD3D, RNGTT, GHITM,
MAP7D3, PDK2, HOXB3, MMP9, GIMAP5, DCAF6, ATG5, NFKB1, CTSK, PCDHA2, SSTR2, UIMC1, BPTF, GGNBP2, MXRA8, APIP, IRGQ, CHRNB1, HMGA2, LTB, MCUR1, TNIP2, ALG13, WDR37, NAT1,
RPL37A, ACKR2, PSMA5, FGF1, TSPYL4, OPTN, JUNB, MMP8, FNDC3B, ANAPC13, SART3, PHOX2A, KIF18A, RBM34, WAS, KIAA0513, ACP5, GPRASP1, PPP1R12A, DAD1, PGM3, WBP1L, IFT20, ZNF292, TANK,
CYB561, EXOC2, JCHAIN, ZNF140, IDS, RIT1, RFC1, GIT2, RNF122, PRPF18, ZNF222, CLIC2, MAN2A1, FAM13A, GNS, ARMCX3, YEATS4, ACYP2, PDP1, FMO5, RENBP, BTAF1, PIK3IP1, GUF1, IQGAP2,
ZBTB1, TAC1, COX6B1, MYLIP, CD69, IKZF5, ACOT13, PPP1R11, RPS15, MINDY2, RAB28, MAN1A2, KCTD5, NAP1L3, ATP8B2, TNFSF18, TCN2, IL21R, AP3B1, CCL17, SCARB2, SNX7, NSMCE4A, CEP97
